NMUR1
Homo sapiens, CM4AI KOLF21J CRISPRi Gene Perturbation Atlas, Harmonizome

Up-regulated genes (222):
ABCC11, ACMSD, ADAM12, ADRB2, AFG1L, AGXT2, ALLC, ANKRD2, ANKRD49, ANKS4B, AP3M2, APOBEC3A, AR, ARGFX, ARMC7, ASCL1, ATP6V0D2, AWAT1, BMP3, C15orf62, C19orf85, C2, C2CD4B, C9orf85, CACNG1,
CCDC34, CCDC83, CCR9, CD200R1L, CD28, CD300LF, CD8A, CDH10, CDH5, CFAP276, CFAP65, CFAP97D1, CIMAP1D, CLCA1, CMTM7, CNTNAP3B, CPEB3, CPLX3, CPSF4L, CRYBA1, CSAG3, CSF1R, CXorf58, CYP1A1, DAPK3,
DCAF4L1, DEGS1, DLK1, DNAH8, DNMT3L, DPP3, DPRX, DYDC1, EEF1D, EEF1E1, EGFL6, EIF2B2, ELOA2, ERCC8, ERFE, F5, FAM9B, FBXW10, FGF20, FGF5, FGR, FUS, GALR2, GALR3, GARIN4,
GBP3, GJB5, GMNC, GOLGA8K, GP1BA, GPR101, GPR150, GREB1L, GSTT2B, GTF2A1L, H1-6, H3-7, HBZ, HLX, HMGCLL1, HSPB2, HTR6, IL12A, ITGA11, JAML, JCHAIN, JOSD2, KAZN, KCNA2, KCNC1,
KCNN4, KL, KLK4, LANCL3, LHFPL7, LOC124906892, LPAR5, LRRC8D, LY6L, LY86, MAB21L2, MAGIX, MDN1, MMP21, MTMR11, MYH1, MYOC, NANOS3, NECTIN3, NFILZ, NME5, NOD1, NRGN, OOEP, OR14A16,
OR14K1, OR2A12, OR2AG1, OR51M1, OR6J1, OTUD1, OXSR1, OXT, PCDHA2, PCDHA6, PCDHA8, PCK2, PDCD1LG2, PEF1, PF4V1, PFKFB1, PGR, PIP, PIP4K2C, PLIN1, PLXNB3, POMK, POU4F1, PPP1R3A, PRDM1,
PRSS36, PSMB1, PSORS1C1, PTGS2, REN, RETN, RMP24, RNF19B, RPL39L, RPS23, RPS3A, RS1, S1PR5, SCGN, SCNN1G, SDR16C5, SERPINA10, SGCA, SH3BP2, SLC10A1, SLC17A8, SLC22A11, SLC26A9, SLC35D3, SLC38A2,
SLC46A3, SLC5A1, SLC6A3, SLC6A5, SLC7A2, SMIM22, SOSTDC1, SOX18, SOX3, SP6, SPINK9, SPRR2A, ST18, SULT1A4, SYAP1, SYCP2, SYCP3, TAF7L, TAS2R42, TAT, TBC1D10C, TBX3, TDRD6, THYN1, TMEM191C,
TMEM225B, TMEM235, TNR, TRH, TRIM72, TSEN54, TSPAN8, TTC16, TTC6, UQCC5, UQCRC2, VN1R5, WDR41, WFDC9, XCL1, ZC3H12B, ZNF366, ZNF385D, ZNF541, ZNF579, ZNF750, ZSWIM9
